# RAPGEFL1

Organism: Homo sapiens
Source: CM4AI KOLF21J CRISPRi Gene Perturbation Atlas, Harmonizome

Up-regulated genes (246):
ABAT, ABLIM3, ACOT1, ACSM1, ACVRL1, ADAM18, ADAM20, AIFM3, ALDOB, ANGPTL7, ARHGEF15, ARMC5, ARMS2, ASCL5, ATG9B, ATL3, AVIL, AVPR1A, B3GNT3, B3GNT6, BARX2, BCL2A1, BRICD5, BTBD7, C11orf16,
C11orf24, C19orf25, C22orf23, C3AR1, C5orf46, CALR3, CALY, CAPS, CARD9, CASQ1, CASQ2, CCDC194, CD177, CD53, CDHR5, CES3, CHLSN, CIMIP4, CKM, CNGB3, CNR2, COMMD3, COX8C, CRIP2, CRTAM,
CSAG3, CSPG4, CYP2J2, DDI2, DHRS7C, DMTN, DOK2, DOK7, DRC3, EDN2, EFCAB9, ELF4, EPO, ERAP2, ERC2, ERG28, ETV2, EVPL, F7, FAM110D, FAM186A, FAM43B, FBXL22, FERMT3, FNDC7,
FOXJ1, FOXP3, FRK, GAB1, GCM1, GCSAM, GDF9, GGN, GJD2, GNAT3, GOLGA6D, GOLGA6L7, GOLGA8K, GPATCH2L, GPR151, GPR61, GRAP2, GRM2, GSTM2, GUCY2D, H2BK1, H4C12, HBB, HES3, HSPB9,
HYAL3, IGIP, IRAG2, ITGAX, KCNH4, KCNJ1, KIF21A, KISS1, KLK14, LAMP5, LGALS2, LGMN, LGR6, LOC124901449, LRRC74A, LSM10, LSM4, LY6S, MAGEL2, MAPK9, MAPRE1, MARCOL, METTL13, MPL, MRLN,
MSI2, MSX1, MUC15, MUSTN1, MYL3, MYLK2, MYORG, NANOS3, NAV2, NFE2L2, NKPD1, NOTUM, NPAS4, NPM2, NTSR1, NUB1, NXF2B, OLAH, OR1F1, OR4D1, OR56B4, P2RY8, PANO1, PARP10, PCDHAC2,
PCDHB15, PCDHGA12, PDRG1, PEAK3, PHAX, PIK3R3, PIP, PJA1, PKP1, PLA2G4E, PNLIPRP1, POGK, PRB4, PRC1, PRDM16, PRF1, PROP1, PRRC2C, PTGDS, PTGER2, PTGER3, RAB7B, RAD9B, RASSF10, RASSF6,
RBM44, RNASE9, RNF24, RSPH14, RTL8B, SERF1A, SFXN3, SHQ1, SIAH2, SINHCAF, SIRT5, SLC10A5, SLC15A1, SLC1A2, SLC25A17, SLC2A7, SLC37A2, SLC41A1, SLC52A1, SLC6A17, SLC7A14, SMCO1, SMIM31, SPATA46, SPDYE11,
SPNS2, SPTAN1, STK11IP, SULT1A4, SVEP1, SYNE3, SYT4, TAS2R19, TAS2R43, TBX10, TF, THTPA, TMCO2, TMEFF1, TMEM116, TMEM150B, TMEM176A, TMEM191C, TMPRSS7, TNC, TNFRSF10B, TNNC1, TPBGL, TPPP3, TRIM42,
TRIM7, TTC21A, TTLL10, TXNDC8, UBE3D, UBOX5, UCP1, UFSP1, UPK3A, VAMP5, VSTM2L, VTCN1, WDR64, XK, ZBTB38, ZFP37, ZNF492, ZNF541, ZNF556, ZNF628, ZPLD1
